CRCGN016_MCF10A.TP53.M_24H:C23
Homo sapiens, Harmonizome dataset Carcinogenome Chemical Perturbation Carcinogenicity Signatures

vorinostat 3.33 um perturbation at 24 h in MCF10A.TP53.M (Carcinogenome)

Set type: small molecule perturbation
Association: gene-small molecule perturbation associations by differential expression of gene following small molecule perturbation
Measurement: gene expression by L1000 assay

Increased expression (1000):
ALDOC, POLD4, CEMIP2, WFS1, PRAF2, GAA, TMEM50A, VAT1, BNIP3L, S100A4, PRCP, SERPINE1, NIT1, STXBP1, FOXO4, UBE2L6, RBKS, NUCB2, P4HA2, GNAI2, PTPN1, DNAJB2, ST3GAL5, RAP1GAP, DYRK3,
GABARAPL2, FYN, ATP1B1, TBPL1, CADM1, FGFR4, TRAK2, KCTD5, PLA2G15, TXNRD1, HIF1A, TMEM184B, CDPF1, CDK19, IGF2R, NIPSNAP1, NME7, GDI1, OXSR1, MOSPD3, GRN, GNAI1, SERTAD3, DUSP14, GLRX,
PLCB3, FIG4, METRN, DYNLT3, MFGE8, ANO10, PRSS23, STUB1, CLDND1, SSBP2, USP6NL, SRP14, CREG1, ST6GALNAC2, DECR1, DFFA, DNAJB1, STX7, SMIM29, RTN3, HCFC1R1, FAT1, DOK7, MMP24OS, BLVRA,
RAB17, CDKN1C, SEMA3B, WDTC1, DOCK1, DHRS1, IFI6, PIEZO2, CYB5R1, HDAC5, PPP2R5B, KDM5A, PSME1, CHIC2, ADO, PCYOX1L, GSTA1, TM7SF2, EDIL3, STAT1, TMEM59, ZCCHC24, ATP7B, NFKBIE, RAB31,
PRSS2, COL21A1, PDE6D, SPSB1, PIK3C2B, ATOSB, P3H1, TIPARP, EHD2, SCPEP1, CALCOCO1, KIAA0040, SFXN3, ASAP3, RAP2A, MMD, ABHD6, ROGDI, ABCA7, FAM114A1, LGMN, GNA12, NRBF2, MAN2B1, AAMDC,
TUBB2B, ZNF586, PEG10, WASHC5, SERPINI1, BCORL1, OLFML2A, EXOC2, OTUB2, MYH9, MBD5, JARID2, WBP1L, DNAJC4, MAG, HEBP1, INPP4B, NFIL3, PBXIP1, ZMAT5, SPANXB1, TRIB1, NEDD9, SYNGR3, UBTD1,
WASF3, TIMP2, GSTA3, TUBB4A, MYH10, PRRG1, TNFSF9, SH3BP4, SH3BP5, LIG4, CDR2L, PIK3R3, ARID5B, KIF3C, KIAA0930, TM4SF20, PHF21A, MLPH, GULP1, ELOB, RTL8C, ATG2A, DRAP1, PFKFB3, WDR44,
TSPAN13, TRIM2, RRAS, DUSP4, MUC13, CST2, NISCH, NECAB3, TUBG2, ID2, SDC3, ZNF516, CYB5R3, DLGAP4, INSIG2, CEP131, APBB1, KRT3, STX1A, SPG11, INTS3, TTLL1, GALT, TRIM62, SGCE,
MANBA, MEGF8, PZP, SORT1, RAB8B, FAXDC2, MINPP1, KIF3B, CSRP1, MAP1LC3C, BCAS4, L1CAM, MAPKAPK2, ATP6AP2, TMPRSS15, CTSA, ACKR3, CDK18, ANKZF1, DDR1, APLP1, GRM3, PPP6R1, EHD1, VPS35,
KLHL9, CDA, WDR47, LEPROTL1, TUFT1, MFAP1, ELL3, FGD1, SIPA1, PAMR1, P4HA1, CXCR6, GPR137B, PDZD7, SLC25A44, GCC2, SHARPIN, PGPEP1, SARAF, FUT8, SKIC2, MARCHF2, FNBP1L, WIPI1, CKB,
SLC19A3, GDPD5, SEMA4F, PRAMEF12, ENAH, ARHGAP29, TNFRSF21, MRTFA, ZC4H2, SLC25A20, NHERF1, SNTA1, TESK2, ST8SIA4, MAPRE3, ZNF587, STX12, SLC5A1, DNAJC12, GM2A, RECK, DKK3, MINDY1, DUSP10, ATP7A,
MAPK3, SEMA3C, COX6A1, ATP6V0A4, ABLIM3, MAF, ALPG, CNPY4, CDK5, WHRN, TANC2, AHCYL1, IRS1, RASSF2, FFAR1, HS2ST1, FOLH1, MBOAT7, MAST3, LPCAT3, BTG1, PNRC1, MICU1, CST4, FKBP1B,
ULBP2, DZANK1, IGFBP3, PFKFB4, IGF1R, WDR26, ENO2, APOB, MSI1, TPPP3, TMCC2, AFF3, PIGT, RALA, CHSY1, KDM5B, CD101, HSPA1B, CFAP69, RRAGA, EEIG1, MKNK1, MMAB, CLEC16A, GABARAP,
BEST1, CSRNP2, SNN, ANXA9, APH1B, WLS, PID1, COPG1, TGM5, HS1BP3, RAB4B, SNAI2, PTK2B, PLXNB3, PMM1, BCL10, SIRT2, CDIPT, TTBK2, SNAP23, OSBPL10, RBBP5, BACH2, ALS2CL, CRX,
SPSB3, PRSS3, SPANXA1, MUL1, SLC9A1, VPS8, ETNK2, GPC1, OSBPL2, WDR41, GNB5, DNAJA2, TUBA4B, PHC1, LCMT1, TNNT1, NDRG1, OCEL1, HEG1, TTC13, ARHGEF3, PLEKHB1, SERPINA5, BMPR1B, SLC2A6,
HCN2, RRAGC, YPEL5, AP3S1, SLC67A1, GSTM3, SLC17A5, SPAG8, HSF2BP, NRCAM, ADRB2, AGPAT1, SERF2, RNLS, CLTC, PALLD, MOSPD2, TAF13, CALU, MARCKSL1, SMPDL3A, MAP1LC3B, PINK1, PSENEN, ABHD8,
TMEM164, HECTD3, PTTG1IP, POLG2, JUN, OMG, BBS10, EVI5, RAB5B, COG2, ECHDC3, PSKH1, STUM, ZNF415, RAB3IL1, EFNB2, EXTL2, CALCOCO2, RPS6KC1, FAM117A, OPTN, ARHGAP28, HADHB, BCL9, ISG15,
IL1RAPL1, FMNL3, ZKSCAN5, TNFRSF1A, DGKA, ZNF277, CSTPP1, MNT, TBC1D16, CNN3, GRINA, CIDEC, ITFG1, FHL2, ABCD3, CUTA, ADRA2C, CCDC186, TRAPPC6A, COX7A2L, WSB1, PRDX1, SUCO, RABAC1, TRIM23,
KIFAP3, CIB2, BCAR3, HUNK, IL1B, ABCD1, P2RX3, ZNF79, TOP6BL, KDM6B, ATP2B1, UBL3, ALDOB, BRINP1, ACTR5, NBPF19, YIPF1, NR4A3, PLA1A, PAGE1, NXPE3, SH3BGRL3, ABCA2, ABCG1, BNIP3,
HABP4, KRT8, PANK2, IZUMO4, SPINK1, KCNMB4, CEPT1, SH3PXD2A, TSPAN5, OSR2, SVEP1, ACOT8, IFT140, CANT1, GCNT1, LSP1, APOA4, EYA1, GALNT10, ADAM28, MICAL1, ELOVL5, TGFBR2, PKNOX2, PJA1,
DHRS7, SYNDIG1, ZMIZ1, CNRIP1, SDK2, SPAG16, CILK1, RASAL1, FBXO42, SPINK4, PBX1, TRAFD1, BIRC7, PHF20L1, SBF1, VASH1, EIF4EBP2, HAL, IFT52, MARK4, ADRA2B, ARAP1, CHMP5, RAP1A, ARL3,
ATMIN, PLD3, FBXO2, KCTD17, RIPOR2, IQSEC2, FXYD7, TIMP3, CSF3, HIPK1, HDAC3, EPHB2, DNAH3, PSEN2, MOSPD1, NPC1, PIAS3, MTMR11, F3, ADIPOR2, IFT70A, GASK1B, TCIM, CAMK2N1, IFT54,
SPATA7, KIF5C, GALNS, MXI1, CSF2, CPTP, SMPD1, ASB1, SIN3B, BOLA2B, UGT2B15, PLPPR2, ZNF419, UGGT2, GLT8D2, LDLRAD4, CYP2W1, MARCHF3, SLC19A2, HSPA1A, CHMP2A, EPHX1, ARHGAP5, TKTL1, OSBPL9,
TTLL7, EPN2, WIPI2, PLCB1, ARHGEF18, BBS1, GDF11, MYRF, ATP1B3, EXD2, FOXO1, MAP1B, SCGB1D1, PPP1R16B, LMAN2L, HMOX1, APOA1, USP9X, ADARB2, DNAJC6, PPP4C, AGBL5, TMEM40, DCTN1, WNT11,
SEMA3G, RTN2, HMGCL, NOCT, GOLGA7, ZBP1, MAPK7, LIMD2, KLK1, DAZL, AGTPBP1, FAH, LARP6, JRKL, COG4, TIMM22, EIF4G3, STX3, BTN2A2, NXPH4, ARFGAP3, LRRC8D, OS9, HSFX2, SNX15,
AKAP4, PM20D1, SYNRG, CAP1, SLC7A7, GTF3C1, MEP1B, TUBB2A, PCDHA2, TMEM127, PMP22, DMWD, MILR1, RNF103, TSPAN15, VNN2, SH3GLB2, LSR, EGR3, ZNF365, LAMP2, SPEF1, ZNF606, CREBL2, KLF12,
SALL2, TOX3, HRH2, DNM3, INHA, VCY1B, PRSS58, TF, CCL20, SST, FCMR, LOXL2, TPGS2, STX5, PORCN, APOBEC1, RB1CC1, DNASE1, CPOX, NR5A2, TOX4, UBE2H, ANKRD46, CLDN9, PDZD8,
IDS, SOX3, SCGB1A1, VPS13B, STN1, ZFP36, DUSP6, PIGN, EGLN3, DCAF10, KCNIP2, PLAAT4, HPS5, DLX2, VNN1, ATP6V1B1, DNAAF11, ARHGEF28, SSTR5, CLCN4, LGALS4, GNS, NBEAL2, GSDMB, SYTL2,
CCNG2, OLFM4, AURKC, BAHD1, PSG9, CHMP1B, NRIP1, FANCF, BTNL8, CDK5R2, PLCG2, MSX2, PDCD4, PPP2R5A, NKAIN1, PPM1H, SOX12, TSGA10, GAL3ST1, NUDT6, MAPRE2, SDC4, HOMER2, AGR2, TFEB,
RRAGD, KIF21B, MGST3, ABCC1, WWC3, RGS16, RAPGEF6, FBXW11, A4GALT, ARMC9, ALOXE3, CACNA2D2, TRIB2, APOC3, DALRD3, CLSTN1, MAP4, ATP2C1, LTA4H, DMPK, ETS2, CCL24, COG5, BBOF1, DSTN,
NACAD, DNAI1, IFT88, ZNHIT1, MAMLD1, ATG12, TXNIP, CHRNA9, REC8, EFHC1, COL7A1, POC1B-GALNT4, NDRG3, NGB, ITGA1, CDKN2B, HRH3, PACS1, MOG, TPST2, ZKSCAN1, CRADD, SRGAP2, ATP6V0E1, MPC2,
IL1R1, N4BP3, PLEKHS1, SH3GL3, FGF9, MFF, H2AC6, LIN37, THBS1, ATPAF2, CCNJL, PLAAT3, IGF2BP2, TBX3, MKRN3, NPC1L1, DMBT1, KLF10, CDK11A, AGER, MOBP, ENPP4, RPS6KA2, SLC2A1, ATP2B4,
CD22, GPC3, RBM4B, IRF1, DGKD, CD72, ASCL1, CCS, MBOAT2, GSK3B, FARP2, RASL11B, ZC2HC1C, GZMM, TFF2, ZKSCAN4, BACE2, TCFL5, YIPF6, HECA, IFNGR1, DGAT1, TES, NXN, MACO1,
DLX4, REPS2, RNF24, CEMP1, SYT12, CFAP45, NPAS1, ABCC10, LOC102723713, DENND5B, TNRC6B, DHX16, MAGEH1, ZHX3, LMF1, ITPKC, CHD4, ADGRF1, ZNRD2, AVPI1, ABCB6, SERPINE2, BCOR, CHKA, KRT2,
TYW2, CDK2AP2, LRCH3, CLDN18, SULT1C4, NR0B2, KLC3, PRDM12, DNALI1, MYH14, MTCH1, TESMIN, CARD10, B3GAT3, SIK2, CYFIP2, ANXA5, CLCN3, OTOR, TEX2, TBX21, HIVEP3, STYXL1, SERINC3, SLC66A2,
PDLIM1, LGR4, IGBP1, CPT2, RUNX1, IL37, CCR6, LTBP4, SEC14L5, RGS10, CRLF1, NECTIN3, ST7L, MMP1, SLC10A2, POFUT2, IFT81, IFT27, LRBA, TGFB2, NENF, ZC3H12A, PGRMC2, CAPRIN2, ESYT1,
ADRA2A, UBXN7, TMSB15B, DYNC2I1, ACTL7B, TTYH1, PFKM, DEPP1, WNK1, PEX19, SORBS1, CADM4, SNX27, UBXN1, ZNF281, SAMHD1, AKTIP, TUSC2, PRKG2, G6PC2, CCDC69, ILK, CD79B, SLC22A17, PRKAA2,
PLA2G2D, ARHGAP17, KCNK3, PRKCI, TBC1D19, AKR7A3, NECAP2, GPR37L1, SYT17, SERPINB6, ATP12A, RBPJ, DEFA5, STX2, WNT4, FGF18, MIDEAS, ZNF862, KIAA0232, BPGM, CNTN2, ZNF696, UBE2W, ATP6V1A, CTSV,
FLVCR2, HMBOX1, EPB41L1, FGF17, REG1A, MACF1, TCN1, TBCB, MAN1A2, SENP7, MFAP2, NBPF3, SLC36A1, KHDC4, TSHZ2, TOM1L2, CST5, MLLT11, PAPSS1, PTPRD, PIK3C3, DDX4, MAGED2, PRKCZ, VEGFA,
IQCC, ATF3, OR2H2, SFTPA2, BPHL, HTR7, VILL, GPSM3, CD3E, ARL2, CCDC170, BABAM2, RIOK3, HSPB8, IFNG, NDRG4, DNAJA4, IDUA, P4HB, COL2A1, AMPD2, OBP2B, ELL2, ALDH3A2, LUZP2

Decreased expression (993):
PCNA, ADI1, UBE2C, CCNB2, CDC20, CDC45, CCNA2, ATF5, SUV39H1, NCAPH, KIF14, KIF20A, PLK1, POLE2, PCBD1, MCM3, DERA, NUP85, DCK, MSRA, TOP2A, TTK, SPC25, BIRC5, KIF15,
KEAP1, MAD2L1, AURKB, FOXM1, TUBB6, MYBL2, SPAG7, CDK1, CDCA8, HMMR, ASPM, C1QBP, PLP2, HMGB2, KIF11, AURKA, KRT14, CCNB1, MCM5, KIF4A, CD320, STMN1, CHEK1, PBK, ERCC6L,
C2CD5, DEPDC1, TRIP13, PARP2, FANCI, PRC1, KIF18B, SYNE2, MCM10, CEP55, CASP3, MAPK13, CENPA, SLC35F2, MCM7, NUSAP1, DLGAP5, EIF5, VRK1, TK1, TACC3, GINS2, DBF4, NEIL3, DNMT1,
CDC6, KIF18A, HJURP, EXO1, SHCBP1, MRPS2, CENPN, NDC80, CLN6, CKS1B, RPN1, KIF23, FXN, DCTD, BRCA1, DNM1L, HMGCS1, BID, MELK, GINS3, PSMB8, CDT1, RFC3, FEN1, TROAP,
GRWD1, STAP2, FBXO5, SPAG5, LMNB1, ASCC3, RACGAP1, YEATS4, DNA2, NAT10, DONSON, ASF1B, SORBS3, ACOD1, NCAPG2, RPIA, NUP54, SLC5A6, RXYLT1, EXOSC8, LSM6, SKA1, FASN, GINS1, CENPU,
NMI, HERC6, DNAJC9, ECT2, NLRP4, MAK16, LBR, HSPA8, PSMC6, POLA2, TM9SF3, PARPBP, BCL7B, TIPIN, RFC2, HMGB1, EZH2, AUNIP, NEK2, POLD1, KIFC1, MCRS1, CHAF1B, MIS18A, CHEK2,
BORA, CDC25A, DSN1, PIMREG, PFAS, RAD51AP1, YKT6, MKI67, HMGN2, SMC4, USP1, FIRRM, IRAK1, RRM2, ZWINT, GALP, HSPD1, TMPO, GLOD4, DKC1, CHAF1A, CDCA3, GALNT11, RCC1, OIP5,
MRPL9, CCNF, TIMM13, CCDC59, ERAP2, RABEPK, TP53, TCOF1, HNRNPM, TCERG1, NUDT15, FPGS, MCM6, ABCE1, FZD7, MCM9, SNRPG, MRPL15, PCNT, POMK, CCT8, RFC5, SMNDC1, GAR1, TIMELESS,
SNRPA, DDX39A, ANKRD10, REEP5, GTPBP6, SF3A3, HEATR1, GTSE1, TOE1, MTPAP, MTIF2, POLE, HSPE1, NME4, DTL, MRPL3, SNRPA1, ANP32E, PGM1, SREK1, TRMT5, DHFR, KANSL2, SNUPN, PLOD3,
PLK4, RRM1, TPX2, ATAD2, PUF60, DTYMK, NOL8, AXIN1, MRTO4, SOAT2, DDX54, POLK, TEAD4, CDK4, ELAC2, NSMAF, YJU2, PCLAF, RAB33B, ANAPC1, CENPC, H2AX, PUS1, DDB2, SMAGP,
CCT7, DNAJC2, HNRNPAB, NSD2, ISOC1, CENPI, UBR7, WDR12, ZWILCH, HNRNPA2B1, DAZAP1, PDSS1, NUP107, PSMG1, NAE1, NDUFB2, POLR3E, USP13, CDC25C, TMEM109, TMEM39B, ITGAE, CIAPIN1, RAD51, YME1L1,
BRIX1, ZBTB35, NIP7, PMS1, UCHL5, BLM, PPRC1, PMF1-BGLAP, SRSF4, NOP16, HIRA, GMPPB, NOP14, PRKX, POLE3, CENPE, MCM4, RFC4, RYR1, ASPSCR1, SMYD5, LANCL2, NUP205, DEK, TFDP1,
AKAP8, POLR1G, MCUR1, TFB2M, CDCA4, SPDL1, USP21, INTS14, TIMCC, PSMA3, SNRPF, RPP25, NDC1, ANP32B, NPM3, LTF, MRPS16, NCAPG, H2AZ1, ACOT2, CASC3, NUDT1, MRPL12, ORC6, UNG,
ATAD5, MRPS7, PSMD5, RBM14-RBM4, SMPD4, APOBEC3A_B, MYO19, ST20-MTHFS, PUM3, CEBPD, UBXN8, LRIG1, GGCT, MSH2, LRRC41, COQ3, PRPF4, NOL11, FANCC, UPF3B, SF3B3, RBM10, PAXIP1, PPP1R8, CDC25B,
RCC1L, HAUS7, LSM5, EBNA1BP2, PHF2, ALG5, NUP37, EFHD2, BAZ1A, SPARCL1, EXOSC9, PRPF8, IMP4, CTPS1, CTSL, PDF, CUTC, IGFBP7, MSMO1, FABP5, PDCL3, CSE1L, TSEN2, WDHD1, F8A2,
RAD54L, TMEM267, SYNCRIP, NFKBIB, HOXA10, ARHGAP11A, MPZL2, AHSA1, PTGES3, MMADHC, NOLC1, REPIN1, UXT, MEPCE, TP53RK, CYP20A1, DEAF1, MRPL23, RBMX, SLC25A2, STIL, GCFC2, CCL18, RFWD3, NFKB1,
THUMPD2, DNAJC5, SRSF2, RPL39L, ERCC3, AK8, IARS1, GEMIN4, NANS, VBP1, PPIH, DHX30, TUBGCP4, SLBP, ADGRA3, RBL1, TPK1, NAA15, PSMD7, CTCF, TTC31, DCPS, ZC3H4, NUP155, NIT2,
HAT1, STAG2, DUT, NEMP1, SDF2L1, TARBP2, BUB1, S100A8, SLC1A3, PTS, SMARCB1, SSBP1, TMEM176B, SMC5, MRPL35, ANXA1, MRPL19, PAF1, RAN, SRSF3, PSRC1, ECHDC1, HOXA7, NCLN, SDHB,
FKBP11, MRPL4, YARS2, ZMYND11, MTX2, LAGE3, RAD23B, BMAL2, TOR3A, TMEM33, NCAPD3, POLR3K, GGH, PA2G4, FOSL1, GART, PTMA, TRAF1, DDX11, SPOUT1, TATDN2, HEATR3, CENPF, ENOSF1, FMR1,
CKS2, KRT5, THOP1, JADE2, BCLAF1, LOC102724594, RNASE7, SF3A2, TWF1, COQ2, NIF3L1, IPO7, PAICS, SLC39A1, MAPKAP1, TMEM176A, FGFBP1, KAT5, HSP90AA1, TMEM97, UFC1, NUP62, RNPS1, PSMD14, GRPEL1,
MORC3, SLC35B1, CCNC, TMED1, SPINK5, ARHGDIB, SLC2A4RG, TTF1, PHF11, PRPF3, RBM3, PMPCA, WDR18, CBR3, GNE, SNRPE, CUL1, PSMD11, RRP1B, LYRM2, ESRP2, VDAC3, PRPF19, METTL1, SRPRA,
NDUFC1, PDS5A, ECPAS, CDKN3, PRMT1, SRSF7, AP5S1, MICALL1, ERAL1, HOXA5, TRA2B, LRP8, SNX5, BOLA1, LYPLA1, COPS3, PPARG, TDP1, PEX26, TTC27, MAGOHB, AIMP2, SPRR1A, HSPA14, MPHOSPH9,
KIF20B, NELFB, MIS12, FANCG, ANAPC10, TRMT2A, MTHFD2, E2F8, PRMT3, HOXC6, GALNT12, GEMIN2, CAPN15, SRPRB, SLC20A2, WDR82, CCDC91, MRM1, PAIP1, AIMP1, TOMM40, DSCC1, CENPS-CORT, MRPL39, MRPL46,
TUBA1B, POLDIP2, FCGRT, LSM3, APPL1, TRAP1, MTHFD1, DPH2, PMCH, USP39, RBM28, ARMCX5, IFRD2, LSM7, HCLS1, CYCS, REXO4, SMARCD2, HOXB7, POLA1, ZNF451, CCT4, PPIE, NXT1, TOR1A,
TFAM, PRRG4, URGCP, ARHGAP10, CTSO, PSMC4, MAIP1, TYMS, THG1L, NLE1, NOC3L, PALB2, ISOC2, HIRIP3, TMEM11, SSB, VCP, MRPL37, MRPL58, NUBP2, SNX10, DCLRE1A, ECH1, CBX5, PSMB6,
HAUS4, TNIP2, RCN1, ICAM3, HACD3, SPRY2, XPO1, FASTKD3, UCK2, MRPS18B, TFCP2, SHMT1, CLUH, SRSF10, GSTO1, SYPL1, PCBP1, HOXA10-HOXA9, NOC4L, DDRGK1, ING3, PTER, DPP3, NUP133, TUBGCP3,
UBE2S, THEM6, ENG, ILF2, ILKAP, UMPS, ANXA7, TIMP1, MRPS15, CADPS2, GALE, LYZ, SRMS, USP18, EVI2B, FRG1, DDX28, CENPM, PTPN3, HLF, CDR2, REEP4, SPARC, FASTKD2, FUS,
DLST, CDK5RAP2, SCRN1, UBAC1, FIS1, INTS15, MYDGF, ARMC6, KNTC1, CDKN2AIP, FLOT2, ATRIP, DDX52, MOK, CPAP, NUP42, NAAA, XPO4, CBX3, NOP56, HNRNPA3, BCS1L, ENTR1, S100A7, AFG3L2,
CBLL1, ZBED1, RAD54B, PGRMC1, E2F1, RELB, BRCC3, CDK5R1, GTF3C3, DUS1L, ELANE, AK6, SLC39A4, RMI1, VCPKMT, DDX18, HELLS, POLR2C, HDGFL3, BMS1, PDIA5, ANKRD2, LUC7L2, UGGT1, KIF22,
CDK7, ALG9, RPL36AL, HOXD11, POLD3, SDAD1, CNPY2, UCKL1, GPN1, KDM5D, EPCAM, FAM216A, IPO4, LIPT1, SPRR3, SAE1, CASQ1, CDC23, SLC27A5, ARPC5L, PRKRA, U2SURP, HNRNPD, CAND1, ESRP1,
GFUS, CCT3, SNRPD2, MIS18BP1, CYB561D2, TRIP6, CYREN, ZNF83, ADRM1, SEC13, UTP18, MTREX, MRPL42, PRPF40A, TENT5C, PARP1, COMT, EXOSC10, SUZ12, NOL9, RBPMS, CCDC15, RAB27A, ATIC, PYCR3,
PSMC1, LY6D, DNAJC7, RBM34, CDC123, IL12RB2, AVEN, MAP3K6, CNBP, PDCD5, CLOCK, PNN, WBP11, NDUFAB1, RAB35, PAK1IP1, RRN3, PYROXD1, TRAIP, RSRC2, DSG3, GNL3, TADA2A, BARD1, HNRNPH3,
RANGAP1, MANF, ATP13A3, TBC1D1, CEBPG, BCAS2, ZNF282, QTRT1, ACYP2, VRK2, ENOX2, NAA35, KARS1, RBM47, WDR43, MOGAT1, GYG1, MRPL34, MRPL24, SEPHS1, RABGGTA, SEH1L, RNASEH1, ELP5, GPX7,
EVPL, CUL5, CACYBP, UTP20, GALNT14, ZNF274, TMX1, DDX10, ABT1, SPTLC1, SENP6, PABPC4, MCMBP, SETD6, CKAP5, FBL, KPNA2, TEX30, ARHGAP15, LARP7, ENTPD6, TIMM9, SQOR, AEN, HNRNPF,
CLASRP, YRDC, ENDOG, CCL13, TIMM44, CKAP2, ZC3H15, MAP3K5, MAT2B, GUF1, SETMAR, UNC50, IARS2, ST14, RAB11FIP2, SYK, SPRR1B, SEC61B, TRMO, PRSS16, RANGRF, SPRR2B, SELENOT, CCDC86, SPCS3,
MTR, NFU1, MATR3, MED28, KLHL36, PSMD3, CNOT9, RAB25, LAMP5, PSMD8, NHP2, PCGF1, LRIG3, SNRPB, DHRS7B, CEP15, DPAGT1, RUSC1, PRMT5, SRP72, EEF1E1, SLC19A1, MED22, AGMAT, REV1,
FOXE1, TIMM23, MS4A4A, NDUFAF4, CSTF2, TRAF3, OAS1, INPP5E, TMEM248, MARCHF5, TXNDC5, YAF2, PTBP1, CCT2, NLRP2B, MGST2, ARFGAP2, UGP2, GSTT1, ARL6IP1, FBXO17, RIOX1, IRX4, TRAF4, NCS1,
TAF1A, METTL4, FAM174C, SMN2, FAM169A, EIF4H, MED27, PSMB10, LSM2, MAGEA10, CTSS, MRM3, PRRX2, CASP8AP2, NDUFS3, ADSS2, GABBR2, WDR74, KCTD9, CNDP2, CNTRL, RPL3L, PDIA3, FANCA, PRDM13,
GLDC, ARAF, HNRNPR, COQ4, RIOX2, PSMA1, SIVA1, ZNF207, ISCU, SLC25A28, BANF1, TUBA1C, STEAP3, OTUD4, GRSF1, CD177, POLR1B, TEDC2, EXOSC5, SERPINB13, DOLK, PTH2R, PSMC3IP, UTP11, MCTS1,
MRPS34, BAX, MACROH2A2, POMZP3, MYBPC1, GOSR1, IMMT, PSMA4, PPP3CC, SH3YL1, CLPP, NSMCE4A, NUP160, SMYD2, PARVB, CDK2AP1, UTP6, SMARCC1
